Gene set: CPC013 HT29 6H-wortmannin-10.0
Species: Homo sapiens
Database: Enrichr library LINCS L1000 Chem Pert
Set type: genes differentially expressed after treatment with a drug or compound
Resource: https://clue.io/

Up-regulated or higher (31):
- SPAG7 (sperm associated antigen 7)
- ELP4 (elongator acetyltransferase complex subunit 4)
- CCNA2 (cyclin A2)
- MISP (mitotic spindle positioning)
- ADCY3 (adenylate cyclase 3)
- NTRK2 (neurotrophic receptor tyrosine kinase 2)
- RAP1GAP (RAP1 GTPase activating protein)
- OPLAH (5-oxoprolinase, ATP-hydrolysing)
- MRPL12 (mitochondrial ribosomal protein L12)
- CAPN10 (calpain 10)
- CRYZ (crystallin zeta)
- ACTB (actin beta)
- CBLL1 (Cbl proto-oncogene like 1)
- CEP97 (centrosomal protein 97)
- CASP10 (caspase 10)
- PLEKHH3 (pleckstrin homology, MyTH4 and FERM domain containing H3)
- BIRC2 (baculoviral IAP repeat containing 2)
- HEBP1 (heme binding protein 1)
- FBLN2 (fibulin 2)
- EBP (EBP cholestenol delta-isomerase)
- CASKIN2 (CASK interacting protein 2)
- CAPN1 (calpain 1)
- ADRA1A (adrenoceptor alpha 1A)
- TMT1A (thiol methyltransferase 1A)
- CAPZA2 (capping actin protein of muscle Z-line subunit alpha 2)
- OXA1L (OXA1L mitochondrial inner membrane insertase)
- COA1 (cytochrome c oxidase assembly factor 1)
- HNF4A (hepatocyte nuclear factor 4 alpha)
- FRS2 (fibroblast growth factor receptor substrate 2)
- G6PC2 (glucose-6-phosphatase catalytic subunit 2)
- CLEC4A (C-type lectin domain family 4 member A)

Down-regulated or lower (21):
- AIP (AHR interacting HSP90 co-chaperone)
- ALDH3A2 (aldehyde dehydrogenase 3 family member A2)
- COBLL1 (cordon-bleu WH2 repeat protein like 1)
- DR1 (down-regulator of transcription 1)
- FHL1 (four and a half LIM domains 1)
- FTCD (formimidoyltransferase cyclodeaminase)
- GH1 (growth hormone 1)
- HUNK (hormonally up-regulated Neu-associated kinase)
- HUS1 (HUS1 checkpoint clamp component)
- IGFBP1 (insulin like growth factor binding protein 1)
- IGFBP2 (insulin like growth factor binding protein 2)
- KCNJ12 (potassium inwardly rectifying channel subfamily J member 12)
- LPGAT1 (lysophosphatidylglycerol acyltransferase 1)
- NRG1 (neuregulin 1)
- NRP1 (neuropilin 1)
- PDIA6 (protein disulfide isomerase family A member 6)
- PRPF18 (pre-mRNA processing factor 18)
- SH3BP5 (SH3 domain binding protein 5)
- TCERG1 (transcription elongation regulator 1)
- TCP10L3 (t-complex 10 like 3 (pseudogene))
- TNIP1 (TNFAIP3 interacting protein 1)
